RPS6KB1 knockdown 96h HA1E
Homo sapiens, Enrichr library L1000 Kinase and GPCR Perturbations

Set type: genes differentially expressed after knockdown, knockout, mutation or overexpression of the named gene
Resource: https://clue.io/

Up-regulated or higher (300):
ADAM2 ADAM3A ADAMTS20 ADARB2 ADGB ADPRH AGFG2 AKAP13 AKIRIN2-AS1 ANKMY1 ANKRD26 ANKRD34C ANKRD36BP2 ANKS1B APOE ARFIP1 ARID3A ASB4 ASCL2 ASIC3 ASMTL-AS1 ATP9B ATXN2L AVL9 BCL9
BFSP2 BICDL1 BPESC1 BTC BUB1 C2CD2L C5AR2 CADPS CALM2 CCDC33 CDK13 CDKL1 CDY1 CEP41 CEP97 CFAP43 CFAP46 CFDP1 CHRNA4 CHRNB3 CMKLR2 CNOT4 CNTN6 CNTNAP3B COA1
COL13A1 CPEB3 CPLANE1 CRIP1 CT62 CTAGE11P CUL2 CUL3 CYLC1 CYTH2 DBF4B DCAF1 DCHS2 DHX30 DMC1 DNAH2 DNAH6 DRC3 DRD3 EDA EDEM1 EIF5A2 EMSY EPHA1 ERCC3
EXTL1 FAM224A FAM86C1P FGF20 FLJ21369 FOXL1 FRMD4A FSCN2 FSHR FUT6 FZD8 GABRG3 GARNL3 GCM2 GDAP2 GDNF GIPR GNAT3 GNRH1 GP5 GP6 GPKOW GPR135 GPR45 GRM7
GRM8 GRTP1 H3-4 HNF4G HRH4 HS2ST1 HYDIN IFNA10 IFNA2 IFNA6 IGHV5-78 IL1RAPL1 ING2 IRGQ ITGB1 JADE2 JPH2 KCNH1 KEAP1 KIDINS220 KIF24 KLHL20 KNL1 KRT36 KRT84
KRTAP4-7 L3MBTL1 LARP4B LCAT LCMT2 LFNG LIG4 LIMK1 LINC00837 LMO7 LMTK2 LOC100127886 LOC100130331 LOC100130354 LOC100287483 LOC257152 LOC57399 LOC646934 LRP8 LRRC3 MAGEB4 MAMLD1 MAP3K13 MAPK8IP1 MAST2
MBD2 MCF2 MCFD2 MFSD6 MGAT3 MGAT5 MLNR MPIG6B MROH7 MTNR1A MTOR MYB MYO7B NACA2 NAG18 NAT8B NDUFAF7 NHERF2 NOS2 NOS3 NPHP1 NRDE2 NRTN NSD3 OR1E1
OR1F2P OR2J2 OR7A10 OTUD7B OTULINL PAK1 PAQR5 PAX7 PCDHB17P PCDHGC3 PDE3A PGP PHAF1 PIWIL1 PLK4 PMCHL1 PMS2P4 POLR2A PPARA PPIAL4A PPP1R3D PRKAA2 PRKCG PRKN PSMD2
PTH PTPN12 PTPRJ PTPRN2 QPCTL RAB28 RAB7A RARS2 RBMXL2 RFXAP RIF1 RIMS2 RNF126P1 RNF32 RNF8 RORB ROS1 RPA4 RPN1 RPS2P45 RSPH14 RTF1 SAA3P SACK1E SAGE1
SCIN SEMA4F SERPINA3 SH3TC2 SHH SIGLEC8 SIRPB1 SLC18A2 SLC25A42 SLC2A4 SLC4A10 SLC6A2 SLC6A20 SLC7A4 SMIM2 SMPD1 SNTG2 SORT1 SPACA1 SPATA6L SPO11 ST6GALNAC2 STMN3 SUN1 SUV39H2
TAF1A TASOR2 TBL1Y TCL6 TDRD3 TEP1 TEX12 TEX28 TGOLN2 TIAM1 TICAM1 TJP3 TLL2 TMC7 TMEM121 TMEM248 TPH1 TPI1 TRAV8-3 TRIM3 TRPC3 TRPM3 TSBP1 TSPAN2 TTBK2
TTC9 TUBGCP3 UBQLN3 UNC5C USP6NL VEZT VWA7 WAPL WIF1 XCR1 YIF1B ZBTB33 ZBTB6 ZBTB7C ZCCHC14 ZCCHC4 ZFP37 ZNF355P ZNF407 ZNF41 ZNF440 ZNF471 ZNF493 ZNF613 ZSCAN12

Down-regulated or lower (300):
SPN, POU3F1, POFUT2, KCNA10, FCN2, ALX3, TNR, INO80D, NF2, MADCAM1, KHNYN, THOC5, MAP1A, ARL2BP, CARD10, NIPSNAP1, DUS2, GRIK5, GRB10, CA5A, OSBP2, WRNIP1, RUNX1, EXOG, SCFD1,
QTMAN, THTPA, GFER, KIR2DL1, ALOX12P2, ZNF280A, HACD3, PSIP1, CEMP1, CNOT9, SLC25A16, DCAKD, C22orf46P, GABRR2, KSR1, CCDC9, RBMS2, KLF12, RPS27, CXCR6, RBM48, MIR600HG, SLC66A3, CRTC1, PKNOX2,
CROCC, RASGRP2, PSG9, HPS1, CCIN, MTMR8, OSM, TAB1, OR1F1, CAMKK2, DKFZP434A062, RPS15, AIRE, CRYBB2, CA5BP1, AIMP1, PSG1, DOK4, GRM4, YARS2, IL23A, DELE1, PSORS1C2, RPS15A, TCF15,
STEEP1, GLRX3, LHX6, CNOT2, FUT5, CZIB, CNTLN, PRY, ARHGAP1, CGGBP1, DCLK2, FOXN1, CUL7, WNT8B, SEMA3D, CTLA4, GUCA1B, CLEC4E, SCMH1, RPS29, TEDAR, DRG2, MAL, TBC1D2B, MTHFR,
EXD2, MAPK8IP3, ZBTB22, SNAI1, CCZ1, GEMIN8, TBKBP1, TAF1C, GALT, BRAP, PPP1R7, MTMR3, PRPF31, FGF6, SKI, TAAR5, TBCD, PIGO, HIF1A, POLDIP3, ZSCAN32, MT4, SMARCAL1, TBC1D22A, ESS2,
PRRX2, TRGV5, ZBTB40, CHD5, CSNK1G1, MMP26, PAX9, HUWE1, TMEM242, CDC40, WDR4, ENOX2, C10orf95, BBS7, ETV6, CRYGC, LILRB3, ANGPT4, MTERF4, MIIP, GRIN2B, SPAG8, AP1G2, CHST8, OR7A17,
SUMO4, PRRG3, ADM2, ATXN3, DDX51, PLA2G12A, TMEM151B, KRT3, LCT, NUP88, KRT33B, MEGF6, GMEB1, TRIM17, PEA15, RARB, CBLB, CES1P1, INE1, ODAD2, AP4S1, NOCT, MRE11, KLRD1, FGF23,
NCAPH2, HRH2, SMAD6, GTF2E2, VPS52, RBM34, PRMT2, GCNT4, ATP8B2, POLG, RHO, TCP11L1, MED27, TRBC2, NUBP2, ALDH1B1, SLC1A2, LOC100131532, TUBGCP2, MRPS27, LAMA1, NRIP2, RECQL5, CTC1, ZNF79,
PKLR, RABEPK, TAAR2, SETDB1, BNIP1, ZNF384, NENF, JAK2, ABO, RPH3A, ALG12, NCR1, HTR6, LDAH, FOSL2, FKBP6, NFYC, DRICH1, KIR2DS1, ALDOAP2, INTS7, GLP1R, GRK2, SLC35A1, KRAS,
MED12, ATG12, MMP25, COLQ, LMF2, POU6F1, PTCD2, SREK1, PSPN, IL3RA, CSRP1, TUBA8, ZNF408, PTCD1, TRMT1, TRAF6, SLC28A1, PTCH2, SNX3, TUB, C13ORF41, PLCB1, CWF19L1, RCL1, RPL10,
OR10H1, INTS14, PDE6G, C1orf50, IBA57, CACNG5, CLDN9, HTR1A, EDC3, MUTYH, CIITA, ASCC2, ATXN8OS, ESPN, GTPBP1, DGCR5, ERCC8, ZBTB5, TFIP11, CDK7, SIRT5, LMX1B, PRDM11, HECTD3, FAM149B1,
ANO10, MEST, MAP3K6, KRTAP2-4, MMP17, TTLL3, ZNF207, NGB, LOC100287590, IKZF4, NAT9, NFIL3, DNM1L, ZMAT5, NMT1, DNPEP, IRS4, TSPAN9, GNPTAB, INTS12, UBE2L3, RARA, ANGEL2, SNX2, MYNN
